Gene set: CPC017 A549 24H-dicyclomine hydrochloride-10.0
Species: Homo sapiens
Database: Enrichr library LINCS L1000 Chem Pert
Set type: genes differentially expressed after treatment with a drug or compound
Resource: https://clue.io/

Up-regulated or higher (84):
- ABHD2 (abhydrolase domain containing 2, acylglycerol lipase)
- ABI2 (abl interactor 2)
- ACTB (actin beta)
- ADA (adenosine deaminase)
- ADAP1 (ArfGAP with dual PH domains 1)
- ADRA1A (adrenoceptor alpha 1A)
- ADRA2A (adrenoceptor alpha 2A)
- AGRN (agrin)
- AHCYL2 (adenosylhomocysteinase like 2)
- AKAP13 (A-kinase anchoring protein 13)
- AMT (aminomethyltransferase)
- AMZ2 (archaelysin family metallopeptidase 2)
- APEH (acylaminoacyl-peptide hydrolase)
- APOBEC3A (apolipoprotein B mRNA editing enzyme catalytic subunit 3A)
- APOBEC3B (apolipoprotein B mRNA editing enzyme catalytic subunit 3B)
- ARPC2 (actin related protein 2/3 complex subunit 2)
- ARTN (artemin)
- ASCL3 (achaete-scute family bHLH transcription factor 3)
- ATF5 (activating transcription factor 5)
- ATG9A (autophagy related 9A)
- ATXN10 (ataxin 10)
- BBS4 (Bardet-Biedl syndrome 4)
- BCL6 (BCL6 transcription repressor)
- BEND5 (BEN domain containing 5)
- BIN3 (bridging integrator 3)
- BMAL1 (basic helix-loop-helix ARNT like 1)
- BMP3 (bone morphogenetic protein 3)
- BTF3P11 (basic transcription factor 3 pseudogene 11)
- BUB1 (BUB1 mitotic checkpoint serine/threonine kinase)
- C11orf71 (chromosome 11 open reading frame 71)
- CCDC144A (coiled-coil domain containing 144A)
- CCL18 (C-C motif chemokine ligand 18)
- CD58 (CD58 molecule)
- CDH2 (cadherin 2)
- CERS4 (ceramide synthase 4)
- CGGBP1 (CGG triplet repeat binding protein 1)
- CREB3L1 (cAMP responsive element binding protein 3 like 1)
- CRYGA (crystallin gamma A)
- CXCR3 (C-X-C motif chemokine receptor 3)
- CYP1A2 (cytochrome P450 family 1 subfamily A member 2)
- DCAF6 (DDB1 and CUL4 associated factor 6)
- DCUN1D4 (defective in cullin neddylation 1 domain containing 4)
- DPH2 (diphthamide biosynthesis 2)
- DRD1 (dopamine receptor D1)
- DUSP3 (dual specificity phosphatase 3)
- DYRK1B (dual specificity tyrosine phosphorylation regulated kinase 1B)
- EIF3M (eukaryotic translation initiation factor 3 subunit M)
- ERAP1 (endoplasmic reticulum aminopeptidase 1)
- ETF1 (eukaryotic translation termination factor 1)
- FBXL12 (F-box and leucine rich repeat protein 12)
- FLJ42627 (uncharacterized LOC645644)
- FLNA (filamin A)
- IFNA2 (interferon alpha 2)
- IGFBP1 (insulin like growth factor binding protein 1)
- IL16 (interleukin 16)
- KCNQ1 (potassium voltage-gated channel subfamily Q member 1)
- KDM4C (lysine demethylase 4C)
- KLK10 (kallikrein related peptidase 10)
- LAP3 (leucine aminopeptidase 3)
- LGI1 (leucine rich glioma inactivated 1)
- LIMCH1 (LIM and calponin homology domains 1)
- LRPAP1 (LDL receptor related protein associated protein 1)
- NOL3 (nucleolar protein 3)
- NPHP4 (nephrocystin 4)
- NRF1 (nuclear respiratory factor 1)
- OLFML1 (olfactomedin like 1)
- PIN1 (peptidylprolyl cis/trans isomerase, NIMA-interacting 1)
- PKLR (pyruvate kinase L/R)
- PRCP (prolylcarboxypeptidase)
- PREPL (prolyl endopeptidase like)
- RASGRF1 (Ras protein specific guanine nucleotide releasing factor 1)
- RASGRP2 (RAS guanyl releasing protein 2)
- SLC5A6 (solute carrier family 5 member 6)
- SNAP25 (synaptosome associated protein 25)
- SORBS3 (sorbin and SH3 domain containing 3)
- TAOK2 (TAO kinase 2)
- TMEM231 (transmembrane protein 231)
- TMEM267 (transmembrane protein 267)
- TRAM2 (translocation associated membrane protein 2)
- TRIM13 (tripartite motif containing 13)
- USP14 (ubiquitin specific peptidase 14)
- ZNF451 (zinc finger protein 451)
- ZNF813 (zinc finger protein 813)
- ZNF816 (zinc finger protein 816)

Down-regulated or lower (60):
- KXD1 (KxDL motif containing 1)
- CNOT4 (CCR4-NOT transcription complex subunit 4)
- CLN5 (CLN5 lysosomal BMP synthase)
- HAL (histidine ammonia-lyase)
- IFNW1 (interferon omega 1)
- BTN2A2 (butyrophilin subfamily 2 member A2)
- GYS1 (glycogen synthase 1)
- PROS1 (protein S)
- NPR2 (natriuretic peptide receptor 2)
- ASS1 (argininosuccinate synthase 1)
- FDFT1 (farnesyl-diphosphate farnesyltransferase 1)
- CDKN2D (cyclin dependent kinase inhibitor 2D)
- CMAS (cytidine monophosphate N-acetylneuraminic acid synthetase)
- MELK (maternal embryonic leucine zipper kinase)
- ARIH2 (ariadne RBR E3 ubiquitin protein ligase 2)
- ID4 (inhibitor of DNA binding 4)
- CYP3A43 (cytochrome P450 family 3 subfamily A member 43)
- ALX3 (ALX homeobox 3)
- DTX2 (deltex E3 ubiquitin ligase 2)
- BET1 (Bet1 golgi vesicular membrane trafficking protein)
- CDH18 (cadherin 18)
- ADAM22 (ADAM metallopeptidase domain 22)
- CARMIL1 (capping protein regulator and myosin 1 linker 1)
- RAC2 (Rac family small GTPase 2)
- ALOX12 (arachidonate 12-lipoxygenase, 12S type)
- RADX (RPA1 related single stranded DNA binding protein, X-linked)
- NUP93 (nucleoporin 93)
- DDX49 (DEAD-box helicase 49)
- GABRR2 (gamma-aminobutyric acid type A receptor subunit rho2)
- PPWD1 (peptidylprolyl isomerase domain and WD repeat containing 1)
- DDX28 (DEAD-box helicase 28)
- FAM149B1 (family with sequence similarity 149 member B1)
- GOLGA2 (golgin A2)
- NPC1 (NPC intracellular cholesterol transporter 1)
- ATP2A3 (ATPase sarcoplasmic/endoplasmic reticulum Ca2+ transporting 3)
- TM9SF1 (transmembrane 9 superfamily member 1)
- ELOVL6 (ELOVL fatty acid elongase 6)
- SMC4 (structural maintenance of chromosomes 4)
- ATP4B (ATPase H+/K+ transporting subunit beta)
- TSPAN4 (tetraspanin 4)
- HDC (histidine decarboxylase)
- FAM153A (family with sequence similarity 153 member A)
- ATXN1 (ataxin 1)
- CLDN7 (claudin 7)
- BRD3OS (BRD3 opposite strand)
- GPD2 (glycerol-3-phosphate dehydrogenase 2)
- NR3C1 (nuclear receptor subfamily 3 group C member 1)
- PRPF18 (pre-mRNA processing factor 18)
- NOSIP (nitric oxide synthase interacting protein)
- NOS3 (nitric oxide synthase 3)
- CALY (calcyon neuron specific vesicular protein)
- EIF4EBP1 (eukaryotic translation initiation factor 4E binding protein 1)
- CDHR1 (cadherin related family member 1)
- SH3BP5 (SH3 domain binding protein 5)
- ELF5 (E74 like ETS transcription factor 5)
- GNPDA1 (glucosamine-6-phosphate deaminase 1)
- RAI14 (retinoic acid induced 14)
- RFC2 (replication factor C subunit 2)
- CACNA1I (calcium voltage-gated channel subunit alpha1 I)
- AKT1 (AKT serine/threonine kinase 1)
